Organism: Homo sapiens
Source: Harmonizome dataset Carcinogenome Chemical Perturbation Carcinogenicity Signatures
Set type: small molecule perturbation
Association: gene-small molecule perturbation associations by differential expression of gene following small molecule perturbation
Measurement: gene expression by L1000 assay

Increased expression (218):
P4HTM, CPSF4, WDR7, CBR3, NT5DC2, PLCB3, AMDHD2, MSRA, PPARG, BPHL, VGLL4, GSTZ1, PCBD1, EZH2, ARL4C, CCDC86, USP6NL, SACM1L, FIS1, PNKP, ZDHHC6, MAPKAPK5, H2BC12, NIPSNAP1, GFOD1,
BLCAP, CCP110, CLPX, TBC1D31, CHN1, MCOLN1, COG2, COG4, SCARB1, TTC13, SRC, MYC, PYCR1, ARFIP2, PMAIP1, SMARCD2, TMEM80, LOC124907782, BNIP3, RAD51C, NISCH, HMG20B, NNT, NLRP2B, MTERF3,
FAM50A, IGF2R, KCTD7, KLHDC2, LSR, WASF3, CASC3, DUSP14, RALGDS, MICAL3, GSAP, EML3, SIRT3, TLCD3A, PTDSS2, KDM7A, RPS6KA1, ATP11B, MAPK9, MINDY1, POLR1A, LOC122526780, GSTA4, UBE2M, SMYD3,
ZNF282, SPAG7, AARS1, RRAGA, RHOA, PCBP4, ZNF692, ADORA2A, SLC5A6, TLK2, TRAPPC3, PYGL, PSMD3, MOSPD1, DDX42, CDC34, PGGHG, SSBP2, DNM1, STK38, CLCN3, TXNL4B, PLEKHJ1, GPATCH8, IL11RA,
TNNC2, DYRK3, LPAR2, PMM1, SYNRG, UBE2L6, TAF2, CREG1, SLC25A4, PRKCD, ABCC10, CDC37, CRNN, DDR1, DNPH1, RETREG1, B3GAT3, PGM1, CAMK1, TRIB3, BPGM, MBTPS1, ANKRD10, BTBD2, TGM3,
ATP6V1D, TMEM120B, TRIP10, MMAB, DROSHA, UBE3C, SIAH2, DENND2B, ABCF1, TMPRSS11D, ZNF318, HRAS, TMEM109, NDRG4, ABHD4, MAP3K4, CD151, NDEL1, ASAP3, PTK7, SLN, P4HA2, EGF, CHST2, DTX2,
POLR1D, CRCT1, MEX3D, DYNC1LI2, ZNF787, PHKA1, MTSS2, GSTT1, CREB1, BPTF, SLURP1, GDPD5, CKM, MVP, MACF1, RSU1, CADM4, IL36A, VPS54, SCRN1, PFKM, KLF1, MOSPD3, AMT, ALAS1,
RBM38, ARF5, PDZD2, PRKCZ, DHRS11, SNX7, SECISBP2, PBXIP1, NIPBL, RHCG, PLS1, KRT16, PHKB, RANBP10, GOLGA3, ATP1B1, UBE2S, CYB5R5, ZFYVE26, CKB, ZDHHC13, ZAP70, CDK6, LOC102724428, CDK7,
SEC24C, MARK3, CAVIN1, IL22RA1, GTF2I, FAT2, MRPS2, MLEC, PRR14L, SYPL1, DGCR2, RCE1, RIC8A, UBXN6, TUBG2, FARP2, LGALS8, RBM10

Decreased expression (158):
ARID5B GLOD4 ZW10 TM9SF2 PCCB OXA1L SLC35F2 SCAND1 DSG2 HAT1 TIMM9 TOMM34 HERPUD1 CAB39 ENOPH1 TCTN1 CCNH PSMG1 NUP93 EAPP XPNPEP1 CDK4 CRYZ THAP11 ACAA1
MTFR1 NGRN LSM5 CDKN1B USP22 HSPA1A PLK1 G3BP1 AGL COG7 DDB2 LSM6 EBNA1BP2 SPAG4 MYBL2 DNAJC15 FAIM PPP2R3C FASTKD5 PRCP SQOR ANXA7 TBPL1 ILK FOS
SDHB KIFBP DYNLT3 GFUS HACD3 TCERG1 SOAT2 HMGA2 POLR2I CDPF1 UBQLN2 IGF2BP2 IFRD2 SPCS1 SMIM40 COPS7A TXLNA ST6GALNAC2 RAB21 ELAC2 AAR2 IGFBP7 ATIC DDIT4 IARS2
GNG5 DACT1 DYNLRB1 LOC112694756 PTPN1 TOPBP1 CNN1 THBS1 MRPS16 LSM3 RPP38 RPN1 UBE2C PSME1 RPIA CARMIL1 TFDP1 CHMP6 MPC1 APCS HIF1A MELK RXYLT1 PCNP RNASE7
CNDP2 UGT2B28 RWDD1 ALG5 GOLT1B STAT1 TM4SF4 HEBP1 HDAC1 FUT4 CUTC CDCA3 ATOX1 CDC50B CDCA4 TOE1 MYL9 CMPK1 KCNJ16 GMIP PIGP HSD17B11 CFP BCAS2 PHB2
ISOC1 TCEAL4 NR1H4 TCEAL2 MRPL3 PRSS23 MATR3 ENY2 BTK NOLC1 AHR NFU1 KIF2C ZC3H7A SARAF TNFSF8 MALT1 MRPL18 POLR3E NDUFC1 CHMP4B GTF2H5 RBMX NSA2 CRYGD
ADI1 ECHS1 RALY PEX11A ATRAID ABHD10 RPP25 CDC20

Set: CRCGN008_HEPG2_24H:P02
tricresyl phosphate 20.0 um perturbation at 24 h in HEPG2 (Carcinogenome)
